LJP005 MDAMB231 3H-geldanamycin-0.04
Homo sapiens, Enrichr library LINCS L1000 Chem Pert

Set type: genes differentially expressed after treatment with a drug or compound
Resource: https://clue.io/

Up-regulated or higher (18):
DNAJB1 IGLV3-19 TUBA1A EFEMP1 TCTN1 TCF7L2 RARRES2 COL3A1 HSPA1A RGS2 COL1A1 IGL DLK1 IGKC SERPING1 IGKV1-5 HSPA6 HSPH1

Down-regulated or lower (38):
- ADIRF (adipogenesis regulatory factor)
- AGR2 (anterior gradient 2, protein disulphide isomerase family member)
- ALCAM (activated leukocyte cell adhesion molecule)
- ARL4C (ARF like GTPase 4C)
- ATP1A2 (ATPase Na+/K+ transporting subunit alpha 2)
- C6orf62 (chromosome 6 open reading frame 62)
- CAPN1 (calpain 1)
- CCND2 (cyclin D2)
- CDKN2A (cyclin dependent kinase inhibitor 2A)
- CEP15 (centrosomal protein 15)
- CST1 (cystatin SN)
- ELMO1 (engulfment and cell motility 1)
- FHL1 (four and a half LIM domains 1)
- FXYD3 (FXYD domain containing ion transport regulator 3)
- GPM6A (glycoprotein M6A)
- HGF (hepatocyte growth factor)
- HNRNPL (heterogeneous nuclear ribonucleoprotein L)
- IKZF1 (IKAROS family zinc finger 1)
- KRT19 (keratin 19)
- LGR5 (leucine rich repeat containing G protein-coupled receptor 5)
- MACIR (macrophage immunometabolism regulator)
- MYB (MYB proto-oncogene, transcription factor)
- NDNF (neuron derived neurotrophic factor)
- NRCAM (neuronal cell adhesion molecule)
- NRN1 (neuritin 1)
- NTS (neurotensin)
- PEX11A (peroxisomal biogenesis factor 11 alpha)
- RAP2A (RAP2A, member of RAS oncogene family)
- SERINC5 (serine incorporator 5)
- SLC1A1 (solute carrier family 1 member 1)
- SPP1 (secreted phosphoprotein 1)
- SRSF6 (serine and arginine rich splicing factor 6)
- SYBU (syntabulin)
- TIPARP (TCDD inducible poly(ADP-ribose) polymerase)
- TLE1 (TLE family member 1, transcriptional corepressor)
- TSPAN7 (tetraspanin 7)
- TSPAN8 (tetraspanin 8)
- VCAN (versican)
